Gene list: BRD-K69840642_HDAC6 inhibitor ISOX_SW480_6.0_h_10.0_um
Species: Homo sapiens
Database: Harmonizome dataset LINCS L1000 CMAP Signatures of Differentially Expressed Genes for Small Molecules
Set type: small molecule perturbation
Association: gene-small molecule associations by differential expression of gene following small molecule perturbation
Measurement: gene expression by L1000 assay

Increased expression (78):
1060P11.3, A2M, ABAT, AMIGO2, ANPEP, APP, ASRGL1, AZGP1, BAG3, CALB1, CAP1, CCNA1, CD200, CD36, CD74, CD9, CDC25B, CLIC4, COL1A1, COL1A2, COL3A1, CORO1A, CPE, CREB1, CTSZ,
CYBB, DCHS1, DPYD, DPYSL2, DPYSL3, EIF5A, FADS3, FN1, GFOD1, H1-0, HLA-DQA1, HLA-DQB1, HNMT, HPGD, HSPA1A, IFI6, IFIT1, IFNGR1, IGF1, IL1R1, JUN, LGALS1, LOC100505650, MFAP5, NEFH,
NNMT, PCDH9, PCP4, PDE8B, PEG10, PELI1, PENK, PLA2G15, PLCB1, PXDN, RAMP1, RAP1GAP, RFNG, SCGB1D2, SELE, SLC15A2, SNN, SPINK2, SRC, SRGN, SSBP2, SULF1, TGFBR2, TIMP3, TUBB2A,
VNN1, ZNF91, ZW10

Decreased expression (81):
ALDH3A2, AMPD3, ANK3, ANO1, AQP3, BAG2, BHLHE40, BMP2, BMP4, CA12, CXCL8, CYP3A5, ENC1, EPN2, F2RL1, FGFR3, FKBP11, FOXG1, GATAD1, GGH, GOLGA8H, GPNMB, GPX2, GRWD1, GSAP,
GSTO1, ID1, IGF1R, IGKC, IGL, KCNK1, KEAP1, LAPTM4B, LY6D, MCM5, MDK, MGP, MLH3, MRPS2, NRN1, NUP62, PCLAF, PCNA, PCSK6, PDLIM4, PFKP, PIM2, PIR, PLAGL1, POU2AF1,
PPFIBP2, PRDX4, PROM1, PRPS2, RBM26, RCN1, RETREG1, RNF167, RPL27A, RPS11, SALL1, SERPINB5, SLC35F2, SLC39A8, SMYD2, SOX4, SPRR1A, SPRY2, STX1A, SUV39H1, TFF1, TLCD3A, TLK1, TM4SF1, TMEM109,
TMT1A, TSC22D1, TSKU, TSPAN8, VOPP1, WEE1
